BRD-K18163752_-666_A375_6.0_h_10.0_um
Homo sapiens, Harmonizome dataset LINCS L1000 CMAP Signatures of Differentially Expressed Genes for Small Molecules

Set type: small molecule perturbation
Association: gene-small molecule associations by differential expression of gene following small molecule perturbation
Measurement: gene expression by L1000 assay

Increased expression (70):
KIF14, NDRG1, ISG20, CTSK, CHIC2, CD55, S100A8, CFD, TARS1, ME1, BTG1, SLC39A14, FTH1, NFIL3, DDIT3, CXCL8, HSPA4L, AZGP1, DNAJC1, EPRS1, PSAT1, PCK2, ATF3, ATF6, 1060P11.3,
GLRX, PTP4A1, TRIB3, NEAT1, ELOVL5, KLF2, SNHG32, CEBPG, COL8A2, VEGFA, HSPA1A, SLC38A1, PLA2G2A, SEL1L3, NUPR1, CLDN3, TXNRD1, HTATIP2, ISLR, ARHGEF2, YARS1, GPX2, XBP1, UAP1, HSPA13,
ASNS, PMAIP1, ABLIM1, HMOX1, SOD2, CEBPB, CFB, TRBC1, GCLM, GARS1, GDF15, SLC7A11, ENPP1, MYC, CXCL2, CHI3L2, SERPINA3, CHI3L1, COMP, PDGFRL

Decreased expression (23):
- KRT13 (keratin 13)
- RAMP1 (receptor activity modifying protein 1)
- SCNN1A (sodium channel epithelial 1 subunit alpha)
- PRSS23 (serine protease 23)
- TMEM100 (transmembrane protein 100)
- CYP4B1 (cytochrome P450 family 4 subfamily B member 1)
- GNG11 (G protein subunit gamma 11)
- SPINK1 (serine peptidase inhibitor Kazal type 1)
- BHLHE41 (basic helix-loop-helix family member e41)
- CIAPIN1 (cytokine induced apoptosis inhibitor 1)
- DCK (deoxycytidine kinase)
- COPS7A (COP9 signalosome subunit 7A)
- AMIGO2 (adhesion molecule with Ig like domain 2)
- HEY1 (hes related family bHLH transcription factor with YRPW motif 1)
- ENPP2 (ectonucleotide pyrophosphatase/phosphodiesterase 2)
- CA12 (carbonic anhydrase 12)
- TFPI2 (tissue factor pathway inhibitor 2)
- NDP (norrin cystine knot growth factor NDP)
- PVALB (parvalbumin)
- BAD (BCL2 associated agonist of cell death)
- B3GNT1
- PLEKHA5 (pleckstrin homology domain containing A5)
- CALM1 (calmodulin 1)
